GSE179002_2_v_1_caprin1_mouse
Mus musculus (genes given as human orthologs), Harmonizome dataset RummaGEO Gene Perturbation Signatures

rna seq wt 0h rep embryonic stem cells (escs) alpha amanitin time escs vs rna seq caprin1 ko clone 2h rep 1 embryonic stem cells (escs) alpha amanitin time caprin escs (RummaGEO, )

Study: GSE179002
Link: https://rummageo.com/term-search?q=GSE179002
Set type: gene perturbation
Association: gene-gene perturbation associations by differential expression of genes across RNA-seq samples from NCBI GEO
Measurement: gene expression by RNA-seq

Increased expression (1163):
ANKRD1, THY1, EPS8, CKAP4, PROS1, F2R, DERL1, TBC1D9, SPOCK1, QSOX1, LOX, SLC46A1, TARS1, CDIPT, SLC38A2, GDPD5, GNG10, TRIML2, ZSWIM6, SGPL1, RFTN2, TYRO3, MTNR1B, DIO2, SUCLG2,
MYO1C, TMED5, GORASP2, APBB1IP, NIBAN2, EMC7, DPP4, DKK1, SLC29A1, MOB1B, GATA4, NCOA4, NID1, KMT2C, RASA2, COBLL1, MORF4L2, ISG15, CALM1, CTSB, AEBP1, GGTA1, ERGIC2, LYSET, LYN,
SOHLH2, ZC3H11A, CD38, SEC24D, TMEM156, APOL6, NFKBIZ, DPT, ALDH1L2, LIPG, NUS1, DSE, SNX16, ETF1, SLC41A2, SLCO4C1, PRKAA2, YTHDF3, VPS8, HGF, SOCS2, HABP2, TMED7, IL13RA1, GNPNAT1,
MME, ZBTB10, CDC42SE2, MAN2B2, SDC4, SPRTN, CDC42EP3, EGR3, PAXIP1, ZZZ3, LMX1A, AGA, PTDSS1, ARHGAP31, MANF, TGFBR2, JAG1, TIMP3, KCTD9, ATP6V0B, ZFX, BTG1, TOR3A, BMP2, CAVIN2,
ZNF644, LATS1, RTP4, ATP6V0E1, EDEM1, S100G, STK17B, TMED2, NIBAN1, RLIM, WASHC5, TDRD7, ATP6V1D, SEC24A, MFAP5, SLC16A1, ANKRD33B, PRXL2C, YIPF5, SIRT1, CSGALNACT1, WDR1, SGCD, DUSP16, ERP29,
LIMA1, TAF7L, FIBIN, INPP4B, S100A4, HDLBP, KIF5B, GCK, CCN5, USP53, HSD17B7, P4HB, FAM76A, C4orf17, UBALD2, IKZF5, NCKAP1, PARVB, ZBTB1, ATP13A3, CLGN, DCN, FEZ2, HM13, ZFAND5,
CITED2, SEMA6D, RAB33B, NMD3, FNIP1, PRKCA, SMCR8, DOCK5, TMED10, CSGALNACT2, GDF9, SYPL1, SLC26A2, ZC3H7A, IL6, TBC1D8B, PARP12, RRBP1, ZNF800, FAM3C, MSL3, SLC7A5, EBP, HEXB, NOSTRIN,
B4GALT6, MARCHF7, FGF3, PAPPA, DYRK1A, HTR2A, TMEM248, NUCB2, SYNPO2L, MAFF, COL6A2, PAPSS2, INHBA, ENTREP1, FOXQ1, MBNL1, CPD, NFIX, LURAP1L, C10orf88, TRIM25, THBD, KDELR2, GPNMB, SRP9,
ARHGAP6, ENC1, PDE8A, SHISA5, LARS2, INO80, PLK3, LPAR6, NDEL1, MGAT2, BMPER, NABP1, ATP6V1A, ADAM10, TMED9, CLN5, LARP4, ATP6V1H, FECH, TFPI, TENT2, KCTD12, COQ10B, IL33, TENT5A,
P3H1, PDIA5, LAMTOR5, CISD2, SYNCRIP, LAMP1, ATF3, SELENOS, USP36, NPL, SNX25, SMAD2, RAI14, TNFRSF11B, WSB1, LAP3, PARP14, CTH, EMP2, PPP1R10, PIP4K2C, FAM114A1, SEC61A1, ATF4, FTH1,
CHPF2, SELENOK, TSC22D2, TGFBR3, ENTPD7, OSTN, ARF1, FOLR1, LTBP3, UBQLN2, CAV1, KLB, GSTO1, PDPN, CCL5, EVA1A, ADH7, TIMP2, CXCL16, ANKRD22, GPR39, MMP13, MEP1B, RUNX2, ELF3,
TOMM20, DPP7, UBA5, SH3TC2, MINDY2, VPS35, CHMP2B, REL, GALNT18, SPTY2D1, USP18, GPR50, HTRA1, SLC35E1, XAF1, DNAJC25, TM9SF3, HAPSTR1, UCHL3, COPB1, NSUN2, DCBLD1, EREG, ARG2, RPS6KA4,
RRAS2, TMX3, CRIM1, DAB2, SPP1, SLC12A2, PCF11, EGR4, FXYD5, FHIP2A, LMAN1, FOXJ3, CLCN5, TMEM144, SLC20A1, TKTL2, CCL20, CREB3, PDXDC1, FLVCR1, TXNDC12, YOD1, DNAJB11, MOSPD1, TNFAIP3,
SCUBE2, TMEM45A, SNX30, PLET1, CFLAR, IDH1, PDE8B, TAX1BP3, NR4A3, PTGS2, GFPT1, DRP2, FLRT2, TMEM9B, CLMP, KLF6, DPPA5, LMNA, NIPA2, AP1M2, PLAUR, AMOT, PTBP3, SPARC, SLC38A1,
LYSMD3, MTMR10, CGGBP1, L1TD1, RGS16, EPC1, BLTP3B, RAB5A, GOLPH3, CLK4, PDIA6, NAALAD2, UXS1, AMN, TAF7, ZBTB21, LRATD2, CMKLR1, ARPC2, BMAL1, IFI30, LIN54, NOCT, RIPK1, P3H2,
SRSF5, CYSTM1, ITM2B, RELB, PRNP, KCNK6, JAK1, ABHD5, FKBP9, TMOD3, TRAPPC8, ASPN, CCDC71L, CPOX, FCGRT, LDLR, FBXO15, SSR2, GNPTAB, HNRNPF, NARS1, FBLN2, ANKH, C3orf52, SLC30A4,
ARHGEF26, ESD, SLC9A6, PABPC4, SPRY2, HMOX1, PDZK1, FOXN2, OGFRL1, SERPING1, DRAM1, FGF7, PITPNA, BRIP1, SGK1, GMPPB, AKAP19, ATP1A1, PIK3AP1, LAMC1, CCN2, FRK, ZC3HAV1, APOBR, ITPR2,
P4HA2, KMT5B, ATP6V0A4, THOC1, SACM1L, FKBP6, IBTK, SELENOF, VPS37C, DAZL, SMIM22, TMEM263, SRSF6, B4GALT1, GOLGA5, SPECC1, LIFR, DUSP10, SEC63, FBXL3, GATA6, THAP1, MAN1A2, TLR3, PSAP,
HDC, PIK3R1, ARCN1, PPIB, TIMP1, HNRNPDL, SLC25A25, ZNF784, BRD2, TAF4B, AMOTL2, RCN1, FGF2, CD44, BAG5, GPX3, VMA21, MYOF, TINAGL1, ZNF367, GAS2L3, PALM2AKAP2, PDIA3, IL33R, NHERF4,
LRIG1, CNTF, RER1, SUCLA2, UCK2, ACTB, SPNS2, UAP1L1, LPAR1, RASSF3, CTSD, TOR1AIP1, S1PR1, TM4SF1, PMEPA1, SRGN, EPHA2, GBA1, ZFAND2A, USO1, CACNA1S, GLA, HKDC1, RASSF8, TMEM168,
NR4A1, SATB2, TMEM39A, PPP1R2, PARP9, TATDN2, VNN1, GREM2, EEF1E1, EIF2AK3, COL4A2, ZNF280B, ISX, FLCN, KLF9, WASHC2C, TLR2, DEGS1, H1-2, ARPC5, STT3A, CLK1, RNASE4, CSTB, GDA,
CTSZ, LOXL3, GALNT2, PGM1, TERF1, LRPAP1, SERPINE1, GPAT3, SPESP1, TAPT1, ANKFY1, JDP2, POGLUT3, RIC3, TBC1D4, NPPB, MYO7A, NUPR1, DNAJC3, ESYT2, ARL8B, LY6K, PFKFB2, PPP1R15B, LARP1B,
LGR6, LGI4, MAFK, B2M, CA8, PDLIM1, OGN, UGP2, PRELP, AVL9, RICTOR, RAB11A, EPAS1, PLEKHF2, GTF2A1L, GLB1, KLF11, OSER1, DDAH1, VPS26A, STARD4, FUT8, AKT1S1, OTUD1, SGK3,
TXNDC11, EPB41L3, RBM3, EPC2, EXOC5, UBE2D3, STAMBPL1, ZFP36, FNIP2, WAC, EGR2, RNF4, USP16, PDCD6IP, IFIH1, ATF1, AP1S1, SRPRB, S100A6, KCNK13, MOB3B, KBTBD2, MEDAG, KLF4, PLAC8,
COL6A3, MMP10, NT5DC3, VTCN1, INO80C, CD63, GTF2H1, ATXN7, COL27A1, ELK4, GREM1, GHRL, MYCN, ID4, IL1A, CUBN, MFSD1, ICOSLG, NEK7, DUSP8, DNAJC10, C19orf33, FGF10, SLC44A3, HSPA9,
NIPAL1, ZNF655, TXNDC5, VMP1, CHST15, SLC17A5, FBXO33, MTFR1L, ASPA, SSR1, ATP6V1C1, UTP15, LRRC8C, EMP1, TMC5, RNASEK, RIGI, PLOD2, ACVRL1, RNF24, CEMIP, C11orf52, CHUK, SEL1L, NUDT15,
GADD45G, NUCLEOLIN, BGN, PDGFRA, PPM1L, IRF7, SDCBP, DNMT3L, ATP6V1G1, PDE4D, CSF1R, PANK3, FST, NEDD9, GPR149, ATP6V1B2, FBLN5, LRP2, GDF3, IL17RA, SHTN1, TTC39B, ARHGEF5, PTH1R, GAA,
TOR1AIP2, SYDE2, MAFG, HEXA, RPN1, MOB3C, YME1L1, MTARC2, PTP4A1, SORD, CCBE1, UGGT2, GLUD1, ELF1, NGF, SLC30A5, FRS2, TNFRSF21, PRSS23, JAM2, HYCC2, AZIN1, MSC, OSTF1, COL4A1,
CLIC5, OGA, ADAM19, ATF5, FGFR3, PLOD3, MICAL2, TANC2, SNX3, MTDH, CREBRF, JUNB, DDR2, RPP25, ING3, FLRT3, CDC20B, LGALS3, SPHK1, SGPP1, SLC3A2, H3-3B, CPEB4, PLAT, NAGPA,
MIA2, MNT, RAB3IL1, ANO6, CHN2, EIF2S2, PMAIP1, RHOJ, ING5, PKN2, IFNGR1, COPB2, SELENOW, SAR1A, LAMB1, TRPM6, RETREG1, SUMF1, CPEB2, STOM, ISLR2, RMC1, BMP6, HSPA5, ATP6AP1,
AMIGO3, ITPRID2, SELENOT, NDFIP2, SLC7A1, PTPRM, SLC13A5, PLA2G12B, DGKE, TMEM72, CWC22, NQO1, SLC26A1, PRKCQ, GSN, TRIP11, MGST3, USP48, LAMP2, RRAGC, RSAD2, TRIM36, TOPORS, GFRA1, SHOC1,
RBM15, AP3S1, WDR43, CDK12, RAB7A, IGFBP7, CRYAB, LMO7, RBM47, FOXD3, PTTG1IP, NFATC2IP, YPEL5, CD84, UGDH, NR1D2, VAPA, PHACTR1, HNRNPH2, CD164, IL4R, UGCG, CNDP2, ZFP91, SEC62,
PDCD6, TLNRD1, BLZF1, TCEAL8, S100A11, OLR1, GOLT1B, EIF2AK2, IFI27L2, CALR, WDR45, HIF1A, ACADL, ZNF317, HS3ST1, APH1B, ACTR2, CRTAP, SDF2L1, UBXN8, DNAJB9, KLF5, TFPI2, PTGER4, PLSCR2,
HAVCR2, RUNX1, DCDC2C, XBP1, WSB2, MYO1D, ZBTB35, GASK1B, FRMPD1, PRG4, TMEM68, TNS4, EBF1, CYP51A1, FGFR4, NRN1, VIT, RNF17, MTHFD2, ARL1, GPD2, FMN1, CACNA1D, SP100, HORMAD1,
DDX5, HNRNPK, SLC35A3, MAN1A1, CH25H, COL5A2, EEA1, RYBP, AFF1, ZMPSTE24, PIP4P1, BLNK, RNF19B, DOK2, PPP4R3B, MLKL, GCSH, QPCT, TMEM167B, ATP6V0C, CCN1, TSLIG3A, NAAA, STAT1, CEACAM19,
SNX2, GCNT1, NRG1, CD9, GPX2, FKBP11, TMED3, RHOA, RAB2A, MMP12, JADE1, GPR176, BFAR, VCAM1, GABRB1, ATP1B1, COL1A2, CRELD2, ZNF597, FBXO30, ERP44, ZBTB2, DNAJC13, MPPE1, SP1,
TRAM1, BMI1, BCLAF1, RPIA, ENPP1, RAPH1, TBC1D15, KCNE4, GCNT2, TMEM120B, DYNLT3, PCDH8, CTSC, TOM1, PCYT1A, FOXA2, TEAD4, PTPN21, SERPINB2, INHBB, GABARAPL2, ACBD3, UFM1, RPN2, SLC6A15,
UBXN2A, CLTC, GARS1, ITGBL1, POSTN, CPED1, HYOU1, PIP4K2A, C1orf116, FHL2, PCGF5, SEC11C, REEP5, COLGALT1, EHD1, FGF1, LAMA1, CCL2, LGALS3BP, SNX9, SLC6A8, ZFP36L2, SALL4, DUSP3, POLR3D,
GDF6, PSMA1, CR1L, DDX3X, RAP1B, BCL7B, PGM3, LRRC58, WWC2, DUSP1, PRLR, NUFIP2, FOSL1, CTSK, E2F8, HORMAD2, SSR4, YTHDF1, SERPINF1, SOX21, PLEKHH2, P4HA1, NLRP12, S100A13, LATS2,
TLR1, GNS, MYO6, HSD17B12, S100A10, NEFL, SLC7A6, GNA12, MGLL, THBS1, RNF6, FOSB, CCK, WFDC13, COCH, TCF7L2, ARF4, GHITM, EGR1, STIL, EIF5, ASAH1, LTBR, CD53, SEC23A,
EIF3A, SNX7, FABP3, NRG2, API5, CA2, FAP, SNX4, HSP90B1, ME1, RAB1A, CTSA, HTR1B, GPX8, GNL3, FNDC3A, NFXL1, ATP6AP2, SERPINH1, LIN7C, PLEKHF1, MMP9, PRSS35, RNF146, CCDC169,
CDH5, MYDGF, TCL1A, NR1D1, MAP3K5, STX3, TMEM62, TUFT1, BCL2L15, LGALS4, DPEP3, ITGB5, HEATR5A, CLIC4, DCUN1D4, POU6F1, PPFIBP2, CTSL, ADORA1, GLS, SAP25, SLC5A11, MITF, SRF, DAP,
OSBPL8, ATF6, YRDC, SAMD9L, PTPN3, CD28, CCDC186, PRRX1, BST2, ITPRIPL2, PDHA1, LGALS8, ABCC4, PENK, PLA2G4A, KRT23, TOLLIP, FZD5, SLC33A1, SMIM14, ADAMTS9, IFRD1, DDOST, FTL, QKI,
GLIPR1, RGS4, PDIA4, SASH1, C1QTNF2, LRRC59, SLCO2A1, PTPN22, PIP5K1B, UBALD1, MMP19, TMEM59, DHX33, MPZL2, SLC25A32, STARD8, TENT5C, ATG14, ALDH18A1, KCNAB1, TXNRD3, GLMP, ECHDC2, CTXND1, CCNL1,
LRRC32, AQP8, INSIG1, TMEM245, PCDH19, FAM91A1, OXR1, CMTM7, CDR2, TMCO1, SURF4, CALU, NKTR, CUL5, GPR180, H3C13, AVPI1, ELL2, OPLAH, MMGT1, PPT1, MSMB, IL13RA2, CHAC1, SSR3,
BCL10, UAP1, LGALS9, PAG1, GFOD1, CCNYL1, M6PR, TMF1, POU5F1, SGMS2, HERPUD1, SLC39A8, ARFIP1, OSBP, ANKDD1B, ZDHHC20, FILIP1L, LAPTM5, PNMA5, KDELR3, SLC30A1, ST3GAL6, DENND2C, CMPK1, PDCD10,
RNF111, SERP1, RNPC3, PRKX, SP3, GCLM, ELOVL7, WEE1, DHRS9, TLR4, OSTM1, ATP8B4, HEBP1
